AC-92-HS43_0.01uM
Homo sapiens, Harmonizome dataset NIBR DRUG-seq U2OS MoA Box Gene Expression Profiles

Dose=0.01uM, Colforsin, Adenylate Cyclase Activators targeting ADCY1, ADCY2, ADCY3, ADCY6, ADCY8, ADCYAP1, ADCY4 (Novartis, 47936)

Link: https://pubchem.ncbi.nlm.nih.gov/compound/47936
Set type: drug perturbation
Association: gene-drug perturbation associations by differential expression of gene following drug perturbation
Measurement: gene expression by RNA-seq

Increased expression (2):
- RPS3 (ribosomal protein S3)
- RPS15A (ribosomal protein S15a)
